Organism: Homo sapiens
Source: Enrichr library LINCS L1000 Chem Pert
Set type: genes differentially expressed after treatment with a drug or compound
Resource: https://clue.io/

Up-regulated or higher (227):
ABCC3 CRYAB NPTX2 GOLGA8A LGALS8 FDXR FNDC3B NLGN4X RYBP ZFAND5 SERPINH1 PSPC1 CITED2 RBM34 GOSR1 PCDH7 PBX1 TUBB2B SWAP70 STK38L FGF13 GATA6 GALC MFAP5 CAVIN1
RPL38 TFE3 FTH1 STON1 NCAM1 AOPEP GPC4 DDIT3 TGIF1 TIMP1 MCL1 GBP1 BEX1 BPTF PLAGL1 ELANE PDGFC ZMAT3 AKR1C2 H4C8 STOM H2AC6 MPO PALLD SLC30A1
IDO1 PLOD2 NRG1 FOXO1 HLA-DRB1 TENT5A ANXA1 RPS11 ZFP36 H2BC4 DUSP14 RPS27L HSPB8 TNFRSF21 AMOTL2 KIF2C NID1 IER5 IFRD1 IGFBP3 SULF1 ILK DTNA CDKN1A SAMD4A
PTGS2 TLE1 CELF2 CDC14B SQSTM1 EPHX1 TYROBP CXCL8 RBM15 UBAP1 HMOX1 ABHD4 FAS MIR22HG DAPK3 CD55 TNFRSF12A SCYL3 SPON1 DMD FILIP1L ZYX PAX6 TNPO1 DUSP1
RLF SH3GLB1 LYZ DENND5A PDLIM5 RIT1 SIK3 COL5A2 CHI3L1 ACBD3 SAT1 KDM3A FCER1G ARL4A ATF3 PPIC ADM SIRT1 KDM6A PPP1R15A KLF6 PLS3 H2BC12 SYNJ2 CADM1
UPF3B DDX42 H2BC12L CEBPZ FOSL2 GABARAPL1 RPL37A CEP15 IRS2 BAX ID4 AKR1C3 ZRSR2 GTPBP8 PHLDA3 BHLHE41 S100A9 AKAP17A ITM2A H1-2 PXDC1 SLC2A3 RIOK3 EIF2AK3 RGCC
FEM1B RAB9A ZNF140 UGDH PROM1 KYNU TIPARP PDGFD RAB32 DDB2 BAMBI KDM5B TMEM45A SEC24A KLF4 XBP1 ELF4 PECAM1 GLUL GEM LAMA4 EFNA1 EPS8 WEE1 GPNMB
SERPINB1 BRD2 DNAJB2 S100A8 GADD45A RPL27A RRAGC HEPH OSBPL10 ALDH1A1 TUBB2A IRS1 LARP6 H2BC21 APPBP2 ARFIP2 ARCN1 CCN1 ARIH1 DLK1 GSTT1 ISG20 SEC61G WNT5A GAREM1
ID2 ZNF451 PDGFA LXN RETREG1 MBNL2 CBR3 YPEL5 H2BC5 MARCHF7 MED13 TNFAIP6 CLU STK26 PPM1D DCLK1 JUN TRIM16 MARCHF3 DNAJB9 CDC50B CYP1A1 MID1 NEFL COPB2
H2BC7 TXNRD1

Down-regulated or lower (170):
ITGA4 MCM2 MCM3 ABCC4 IDI1 SLC39A4 HNRNPA0 UNG TACSTD2 FKBP5 SCD ACLY DDC HMGB2 SPP1 RDH11 GRB10 TMEM14A STMN1 AOC1 TSEN2 TPD52 PRR15L ANO1 ATAD2
PCLAF INSIG1 SLC7A1 NCAPD3 EIF4EBP1 RFX5 CDH1 NUSAP1 EBP MELK MAD2L1 ADGRG6 APOD TIMELESS NUP93 CD59 TSPO ACACA CYP51A1 MCM7 DHRS1 HAT1 ARG2 MCM4 SKP2
BDH1 SPDEF TMEM97 ICMT HLTF CD9 ACOT7 PTGDS DBI PCK2 NAGA CENPU CTBP2 NT5DC2 FABP1 GMNN CBX3 CDK2 EMP2 LAPTM4B CAPG ZWINT ADH1B PYCR1 CALM1
DEFB1 PFKM GALNT2 C1orf116 CCNF DDIT4 SEPHS1 SQLE PARP1 LTBP1 FANCI FEN1 CENPN GLDC YWHAB GET1 MCM10 GNPTAB SRSF6 LMNB1 HSD11B2 GINS1 NREP TYMS ATP1B3
LYPLA1 CCNA2 XPOT WASHC4 ACP3 MAT2A CIT MTHFD2 CEP55 NETO2 MBP STEAP1 DSCC1 DCK CCNE2 SORD ETV1 FERMT1 AZGP1 FASN BRCA1 HSPA8 RAB4A TYRP1 TOP2A
RPA1 UCK2 DUT FAM20B CHEK2 PCNA DPYSL2 FABP5 ACSL3 ASB13 RFC3 TFPI IGF2R PSPH FAM171A1 PSAT1 MYC DTL GAL PBK IFI6 PEBP1 CROT TMEM109 FXYD5
RRM2 BCHE ANPEP SIGMAR1 TMPO MOCOS ADD3 GINS2 SLC26A2 ABAT B3GNT1 NAP1L1 IGF1R FOLH1 CDK1 MME CENPF KIF20A MCM6 SRGN

Gene set: LJP006 LNCAP 24H-QL-XII-47-1.11
